K562 CUDC-101 10NM 24H
Homo sapiens, Enrichr library Sciplex Drug Perturbation Signatures 2025

Set type: genes differentially expressed after treatment with a drug or compound
Resource: https://jaspar.elixir.no/

Up-regulated or higher (499):
AAK1 ABI1 ABRAXAS2 ACBD3 ACD ACER3 ACYP2 ADAM10 ADAMTS14 ADAMTS3 ADGRB3 ADGRL1 ADH5 ADNP AGAP1 AGO3 AIG1 AK3 ALDH1A2 ALKBH5 ANK1 ANK3 ANKRD17 AP1G1 AP1S2
APOE ARAP1 ARHGAP15 ARHGAP17 ARHGAP24 ARHGEF12 ARHGEF2 ARID1A ARRB1 ASAP1 ASH1L ATG7 ATP6AP2 ATP6V0A1 ATP6V0A2 ATRX ATXN2 AURKA AVL9 BAIAP2L1 BCAT1 BCLAF1 BLTP2 BRWD1 BRWD3
BSDC1 BUD23 CALU CAMKMT CAMTA1 CAPZA2 CATSPERB CCDC91 CCNL1 CCT3 CDC42BPA CDC42SE1 CDC73 CDH12 CDK19 CENPE CFDP1 CFLAR CHD6 CHPT1 CILP CLIC1 CLIP2 CLTCL1 CMC4
CMTM8 CNST COG7 COLGALT1 COP1 COPB2 CPEB4 CPED1 CR1L CREB1 CSPP1 CSTPP1 CTCF CTTN CUX1 DCP1A DCUN1D4 DDX3X DDX42 DDX55 DENND4A DGKH DHRS3 DLGAP4 DOCK8
DPEP2 DSCAM DYM DYNC1H1 DYNC1LI2 DYNC2I1 EIF2AK3 EIF4A2 EIF4G3 ENSA EPB41L2 EPM2AIP1 EPS15 ERBIN ERC2 EXO1 EXOC2 EZR FAM13A FAM178B FAM222B FAM78A FASN FBXO11 FER
FLOT1 FNBP4 FNDC3B FOXO3 FYB1 FYCO1 GALK2 GALNT5 GAPVD1 GATAD2B GLCCI1 GMPS GNB1 GNPDA1 GOLGA3 GPBP1L1 GPC5 GSPT1 GSR GTF2F2 GTF3C1 H3C4 HDAC2 HDAC4 HERC4
HIBCH HIVEP1 HNRNPD HNRNPR HNRNPUL1 HS2ST1 HS3ST3A1 HSDL2 HSPA9 HYCC1 HYCC2 IGSF1 IL27RA INPP5B INTS6 IPO9 ITGA5 ITPR1 ITSN2 JAK1 JMJD1C KARS1 KCNAB2 KCNQ5 KDM4C
KIAA1328 KIAA1958 KIF13A KLHDC10 KLHL18 KLHL24 KMT2A KMT2C KNOP1 KRT18 LCOR LCORL LDHA LIN52 LMAN1 LNX1 LOXL2 LRBA LRP10 LRP8 LRPPRC LYPLA1 LYZ MAGI3 MAML2
MAN1A1 MAP3K7 MAP4K4 MAP4K5 MAPK9 MARCHF5 MATR3 MBD5 MBOAT2 MCEE MCM3 MED13L MEF2C MFSD11 MGA MIA3 MIB1 MIPOL1 MLH1 MOB3A MOB3B MORC2 MORF4L1 MPHOSPH9 MRPL20
MSI2 MTCH2 MTDH MTERF1 MYADM MYO18B MYO3B N4BP2L2 NACA NALF1 NCKAP1 NCOR2 NDUFS1 NFE2L2 NFIA NGLY1 NIBAN1 NIPBL NKTR NOSTRIN NPEPPS NPRL3 NR6A1 NRDE2 NSD3
NT5C2 NT5C3A NUDC NUDT3 NUMB NUP43 NUP88 OR2AT4 ORAI2 OXNAD1 PAFAH1B2 PAPOLG PARD3 PARD3B PCDH9 PCDHB16 PCSK6 PDE3B PDIA4 PEX26 PGK1 PHF21A PHIP PHLPP1 PIAS2
PJA2 PKM PLEKHA5 PMM2 PNISR POGZ POLR2B PPARGC1B PPM1E PPP1R14C PPP1R9B PPP2R5A PPP2R5C PPP3CC PPP6C PRKACB PRKCB PRKRIP1 PRKX PRMT2 PRP4K PRR16 PRRC2A PSMA5 PSME4
PSPC1 PTGES3 PTPN7 PTPRC PTPRJ RAB10 RAB11FIP1 RAB1A RAB3GAP2 RAD18 RALA RAN RANBP9 RAP1B RB1CC1 RFX1 RFX7 RGS20 RHAG RHOBTB3 RHOQ RICTOR RIOK3 RLF RNF11
RNF138 RNF145 RNF149 RNGTT ROCK1 RPL13A RPL14 RPL27A RPL3 RPL37 RPL37A RPL6 RPL7L1 RPL9 RPS6KA3 RPS6KA5 RPS6KC1 RYBP SAMD8 SASH1 SATB2 SBF2 SCG3 SCN9A SDCCAG8
SDHA SEC24A SEC31A SEL1L3 SELENOT SETD5 SF3A3 SF3B3 SFPQ SFTPA2 SHLD2 SLC17A5 SLC22A23 SLC25A37 SLC2A3 SLC35F5 SLC39A11 SLC39A9 SLC44A5 SLC9D1 SLCO2B1 SMG1 SMG5 SMURF1 SMYD3
SNAP23 SNAP29 SND1 SNW1 SNX1 SNX6 SNX9 SORCS1 SPATS2 SPC25 SPG7 SPOP SPRED1 SQSTM1 SRMS SRP54 SRPK1 ST3GAL2 ST8SIA6 STAG2 STAM2 STEAP1B STK17A STK24 STK40
STRBP STRIP2 STRN STX12 STXBP5 SUPT20H SUSD6 SUZ12 SYMPK SYNGAP1 SYNJ2 TAOK1 TASOR2 TBC1D23 TBC1D5 TBL1XR1 TBPL1 TCF12 TDRD3 TENM1 TESK2 TGFB1 THADA THOC2 TIMM17A
TLK1 TMEM135 TMEM165 TMEM65 TMF1 TMOD1 TMT1A TNIP1 TNKS TNRC6B TOM1L2 TOR1B TP53BP1 TPST2 TRA2B TRIM27 TRIM33 TRIP11 TSEN2 TTBK2 TTC28 TUBD1 TUSC3 TUT4 TXLNG
UBA3 UBAC2 UBC UBE2D2 UBE2E1 UBE2H UBE2O UBQLN1 UBR1 UBR2 UBR3 UBXN4 UBXN7 URM1 USP1 USP15 USP22 USP32 VPS13B VPS13D VPS26C VPS36 VPS53 VWDE WAC
WARS1 WDR37 WNT5B XPO4 YES1 YTHDF2 YWHAE YWHAG ZBTB38 ZC3H13 ZCCHC7 ZFAND3 ZFPM2 ZMIZ1 ZNF251 ZNF277 ZNF346 ZNF398 ZNF638 ZNF654 ZNFX1 ZNHIT6 ZRANB2 ZZZ3

Down-regulated or lower (499):
ADGRV1 OLA1 DIAPH3 GDA CADM2 SERBP1 FTL COPE PPP6R2 INSIG1 LRP12 CMC1 SSBP2 KIF11 BICRAL QPCTL PHACTR4 TBC1D20 CRADD KPNA4 SOX5 RC3H1 ZNRF3 GPN2 MED12
MBNL2 ADAR MACF1 SCAI DEK MAN1A2 AP2B1 MACROD1 RPS5 DNAJC11 SCFD2 MON2 MAPKAP1 CORO2A UGGT1 RAD54L2 TRIM24 CCNY PTPN2 PPFIA1 DNAJC7 AKR1B10 BRAF BCR PDLIM5
MLEC RPLP0 ATP5MC3 SLC10A7 TASP1 FOXK2 TNFAIP8 ATP2B1 MTHFR ZNF721 WDR45 NVL LIMS1 R3HDM2 GLG1 GBE1 VPS72 ASPM FAM234A CMTM4 SETX MECP2 PIGN HADHA CCDC57
MAP1B TOPBP1 LIAS HMGCS1 SACK1H MAPK8 NOLC1 VIM YEATS2 ZYG11B PLCL1 SCMH1 DOCK9 CNKSR3 TPR SAPCD2 STMP1 PABPC1 SLC25A2 BUB1B CBFA2T2 UVRAG SSBP3 EIF3I POTEF
SMCHD1 DYRK1A ALMS1 PRKDC H3-3B CSE1L NUP210 RORA ANKRD11 HBA1 SPIDR PHF14 ABL1 PDE4D NOL9 TIMP1 RANBP10 RNMT RPS6 PPP1R21 ERN1 DSTYK RSL24D1 PHF20 ZMYM4
CERS6 GAPDH FANCD2 STX5 EML4 NAA50 CFAP161 PKN2 NUP93 MAP4 ARL15 CUTA CAVIN1 FDFT1 YLPM1 XPO1 POLE2 DDX17 SLC25A13 SETD2 BTBD7 NLN BCL2L1 ZC3H4 MIER1
RBMX TRIM44 UBE2L3 ACACA RERE TNIK CCDC88A RBM33 MED27 PLOD1 CKAP5 UTP20 RNF217 CNOT4 RBPJ YARS1 TNRC18 SAFB2 MVD TRAPPC8 FAF2 FBXL13 NCBP1 TBL2 LRIF1
ELF2 FBXO17 MSH3 CAPNS1 BRCA1 SLC7A1 PTBP3 HBG1 MRPL37 LTBP1 COMT NCOA1 MAP2K1 IQGAP1 SPG11 ARFGEF1 PA2G4 REPS1 KIF20B AOPEP SEPTIN11 ATAD5 RPS18 TFB1M KANSL1
KRIT1 NPAT AMBRA1 MDN1 FLNA NPLOC4 PRDM2 NDUFAB1 TAOK3 BLTP3A CHD4 ARHGEF11 PPARD SRSF4 FPGS ATP2B4 CCT7 PCM1 CEP85 CSDE1 DARS1 ADARB1 ACSS2 SLC1A5 TBCE
CENPP SERF2 KAT6B FBH1 HIP1 POM121C FANCL LOC112694756 FGD6 TERF2 WDPCP SERINC5 HP1BP3 GART CHST11 GPR107 P4HA1 MEIS2 PARK7 OSBPL3 KIF2C CHD8 UFD1 MARCHF3 ST3GAL3
DIS3L2 EPB41 RIPOR3 RBL1 TADA2A PPIB AGO1 XRCC2 KLHL36 FXN AMOTL1 ATP11B PDZD8 GMDS KAT7 ZMYND8 HNRNPU TFDP2 CLIP1 TOX4 CENPC RPL30 NETO2 POLA1 ACBD6
CEP295 CDC27 TEAD1 HMGA1 TRPM7 CCNF NOL11 MLLT10 GFOD1 SRSF3 NOP58 CEBPZ TNPO2 BCOR MLXIP ANP32B UBE2K FLVCR1 BOD1L1 RBBP4 ECHDC1 RBM15 FHIT TET1 NAP1L4
DIAPH1 KDM5A THRAP3 RALY MTRFR CMSS1 COASY PHF12 NUP214 PHC3 BTRC TPM4 FOXM1 GRB10 ATAD2 GK5 ARHGAP18 JARID2 MFSD8 ACADM TPM3 RABL6 RNF130 NUP160 PRC1
KDM2B AK1 EIF2B3 MITF MTCL2 ECPAS BAZ1B B2M XYLB LPIN1 MTHFD1L TPX2 SRRM1 PPM1F RAB6A GFPT1 SLC23A1 SLC7A11 EIPR1 CREBBP RSBN1L KATNBL1 SLC25A1 MCM4 BLTP1
FN1 FARS2 ELOVL5 ANO10 NOM1 HNRNPA3 OGA ADD1 GALNT15 RHEB ERP44 KRT8 ACOT7 ZNF292 EVL ATAD2B PPIP5K2 PIEZO1 SLC2A1 MRTO4 MKI67 DCAF10 PHACTR2 PRMT3 SCLT1
API5 ENO1 TXNL1 FUBP3 XXYLT1 PPM1G OPA3 CDC42 HBE1 CTNNA1 GGT7 NDUFAF2 SUGP2 RAB7A RABGAP1 GTF2I DNM2 CCDC14 MAP3K20 MAST2 PCSK7 POFUT3 MECR CAB39 LDLR
PSMD11 AKAP8L MTG2 REV3L UBR5 RO60 IMMP2L ARHGAP22 PARVB RPS8 HLCS SYK EPRS1 RPL19 PDXDC1 STON2 CAPN2 PTP4A2 PHF19 P4HB CYRIB DLG5 GDI2 PTK2 STIL
FDPS ARFGEF2 CHD1 RBBP7 PTGER3 ACLY MYO19 EIF4EBP1 NOC2L SREBF2 ELOVL6 ASCC3 PPM1H FBXO28 TMEM181 DYNC1I2 RMND5B RHBDD1 RPL28 MAPK1 GEN1 GPBP1 SCARB1 DEAF1 ESR1
DSG2 PRRC2B RFWD3 PRDX4 HLTF EGLN1 HPCAL1 POU2F1 RNF4 KIF18B PRKAR2B ARHGAP11B TXN2 ETF1 LRRC8B GOLPH3 ELL2 GPATCH8 CAPZB TMEM41B NAPG ZDHHC14 STT3A PMPCA CAP1
SLC19A1 COG4 NCAPD2 PKP4 UBAP2 MYO9B METAP1 DESI2 RNF38 DGCR2 PHGDH REST GRB2 MRPS35 NAMPT ZNF124 BCAS3 PSMA1 AP3B1 VRK3 UPF1 PUS7 ZNF207 BAZ1A
